# Epstein-Barr Virus_Akata BL clone-4hr starve_None_GSE19761

Organism: Homo sapiens
Source: Harmonizome dataset GEO Signatures of Differentially Expressed Genes for Viral Infections
Set type: virus perturbation
Association: gene-virus associations by differential expression of gene following viral infection
Measurement: gene expression by microarray

Increased expression (300):
LORICRIN, PCDH1, CANX, CD79B, TPP1, MGAT5, LEF1, GCHFR, TRBC2, HSPA5, MSH3, PLAGL2, GLA, ARF4, PLP2, KCNJ4, DPF2, BAHD1, GAL, WFDC2, TSR3, TSPAN1, HSP90B1, CTSG, SLC5A4,
RAB6A, DDX19B, BTBD3, SRCAP, TRIP13, PEX3, C6orf120, BET1, DLG3, OFD1, MAP3K5, ARHGEF17, ABCE1, SPTB, CD302, GPX1, KIAA0040, MAPRE1, COX10, VPS72, LEFTY2, CDK4, TNFRSF13B, KRT4, YIF1A,
TLN2, PLXNC1, ZNF593, SULT4A1, PRELID3A, PTEN, CDK1, RAMP3, PHKA2, LIMK2, PPIP5K2, OS9, PPIP5K1, P4HB, PTCRA, ZKSCAN3, LMAN2, TBX19, GALNT1, LCAT, SND1, STX2, MRPS12, URM1, AGPAT2,
ANXA6, KNTC1, SSR2, MYDGF, EFNB1, AFG3L2, EIF3F, OR2F2, GPC1, TMF1, GDI1, ACY1, NARS1, NCSTN, MED8, GFPT2, PLTP, GLI1, DNAJB9, TSPO2, ASCL2, PTPA, SLC46A3, ERP29, NECAB3,
MAPK4, ZNF804A, PLAAT4, TTTY15, ZNF184, IGLL1, BUB1B, NIPSNAP1, OSBPL3, SETD3, CBS, TRMU, PGM3, DNPEP, CD101, JAG1, CUL4B, IFRD1, MVK, CSF3R, THEMIS2, DZIP3, ATP7A, TM9SF1, SIK3,
DLGAP5, STRN3, NACA, KLF10, MADD, PBX3, IFRD2, PPP1R12B, FASTK, NPEPPS, KIF23, ETFDH, IGSF6, TTLL4, DAG1, MT1B, SLC7A1, ITPKB, ASNS, MECOM, GJB5, MSN, PIK3CB, EHMT2, NGFR,
PALLD, R3HCC1, CRAT, BMS1, CREM, HLA-F, GJA4, RNFT2, KIAA0930, IFNAR2, UBTF, ATP5PO, ATP6V0E2, PKLR, EMC2, BMPR1A, PGRMC2, BAIAP2, FMO5, SEC61G, ASMTL, GNE, GSDME, YARS1, SEC61B,
PDIA5, PSKH1, XPO7, RNPS1, FLNA, ARFIP2, ZNF280A, LAMB4, NBR2, METAP1, RGS9, ERLIN1, RAD51D, SDC3, SSR1, ZNF467, CSHL1, KRT15, NKX2-5, ZNF212, SAMD14, TRAPPC3, MANF, NOP2, KCTD20,
BMP3, SOS1, NFE2L1, SMTN, ARSL, SGTA, MME, STXBP1, RAE1, PDCD2, URB2, CPNE6, ZNF273, CHMP2B, ATP4B, MAU2, SPINK2, DGKA, FLT3LG, LHB, TMBIM6, AHCYL1, HSD17B10, ETV4, DRD1,
RERE, GFRA2, CHTOP, CA9, TOMM40, NIPSNAP2, TXNL1, RHOB, ZBTB5, SYNE1, NCAPD3, CAMP, NHERF1, ALOX12, HLA-DMA, GANAB, AQP2, IGSF9B, MC2R, LDB1, MYL9, KHDC4, SSR4, SCFD1, GTF2F1,
TRADD, FNDC3A, CNR1, P2RX5, GJA8, TARDBP, PCDH9, POU2F2, ALDH1L1, TRAIP, PTPRR, XIST, ADAM15, CTR9, CFDP1, NUMB, SLC30A3, HLA-J, DDC, RAD1, ELK1, SLN, MPV17, SH2B3, USP13,
CRLF1, CD5L, PLK1, SARS1, MUSK, HK3, PABPN1, TM9SF4, TADA3, EFNB2, DAP3, SPAG5, MBOAT2, BTN3A3, ASS1, EDC4, PLS3, PES1, SRPRA, PDGFA, PEX2, PCK2, VPS52, MDC1, ZNF24

Decreased expression (300):
SNRPB, HTATSF1, ST3GAL6, ARPC2, TNRC6B, XPA, RAD23A, EEF1A1, ADAM19, MYO1E, MYC, HCG9, TSNAX, FUT4, ERCC8, COX4I1, DYNLT1, RPS23, NPR1, ATP1B1, RPS27, ENO1, CSPG4, STAC, ITPR2,
NDUFS2, TBC1D4, CD79A, AQP8, RBBP4, UBE2G1, SDHA, BASP1, UBE2D3, PDCD11, TNFSF10, ISG20, HLA-DQA1, MYL12B, YWHAB, FOXK2, ERCC4, UBAP2L, KPNA3, DLX2, COL6A3, XRCC1, UBE2V2, PSMF1, ZBTB11,
CCKAR, SPEF1, NCF4, B2M, MEG3, SMG7-AS1, RAD50, RAD21, ADD2, IFI16, TWF2, IMMT, ENTPD6, PRRC2C, GPR18, USPL1, RPL36A, INA, TNPO3, TUBB, SH3BP5, NDUFC1, CALM3, GRB2, SNX4,
SSRP1, ATAD2B, GABRA5, XRCC5, NDP, MARCKSL1, TKT, CCT6A, AGPS, ST6GAL1, DAZAP2, EPHB6, BCL11A, FLI1, CD81, ARF6, DPYSL2, IMPA1, LPXN, FOXC1, BLMH, FES, ATP5F1C, PQBP1, CTNNAL1,
COBLL1, LRRC23, RAD52, RUNX1, HLA-DRA, MBNL2, CLIC1, XRCC6, TBC1D1, CCDC69, PSPH, RAB9A, MSH2, RPL10, PSMD12, PABPC1, GSTT1, RPS16, NSF, SPG11, RPS28, PPIH, EFNA1, COASY, SHOX,
FIG4, RDX, ENSA, TERF2IP, DEFA5, FRG1, TOB1, GCM1, KLHL20, KLF6, METTL1, DMXL1, PTPN11, IRGC, BCRP2, TMX4, ING2, BCS1L, RPL18, ATP10D, SRF, PRKAG1, RAP1B, TXNL4A, FBL,
RCHY1, PSMC6, SLC22A24, TSLIG3A, PITPNB, CDC123, PIK3CA, ARPP19, ACVR1B, CYP4B1, SPTAN1, KIAA0513, SUMO1, CSRNP2, RFTN1, APOBEC3G, TOP2B, CYB5B, PSMD7, LOC646652, USP7, MAN1A1, DEGS1, WDR73, RAN,
MPHOSPH10, LDHA, SAP18, CGA, COX11, TUBA1A, TMPRSS15, TUBA4A, SUPT4H1, LIMS1, ARHGEF2, PIM2, STS, PKIA, SERPINB7, SEPTIN2, ETFA, PRPSAP1, STX8, CALM1, RPS7, RPL37A, EDIL3, MAPK8IP1, MRPL49,
BABAM2, CHMP2A, DES, IER3, RPL9, EIF3I, TLN1, PTENP1, RPS12, NASP, SMARCA2, STAT3, VDAC1, EPS15, CISH, PRDX6, SLC9A6, FBP2, QTGAL, FXR2, HDAC1, TDP2, CHD4, BTD, EGR2,
RPL8, WDR77, EZR, GORASP1, INPP5K, NINL, HNRNPL, RPS9, SUN1, ARL2BP, IFNGR1, CYP7A1, ATP6V1D, RPL28, CDC42EP3, NMU, PPP1CC, FBXO7, SUCLA2, ISCU, NUCLEOLIN, LAMTOR5, NTN3, IL13RA1, FCN1,
ATP4A, MLH3, VAPA, RAP2A, ITSN2, CYB5R1, CHD8, TRIM29, TUBB2A, PA2G4, CBX3, COPS2, GNPAT, LST1, TRAF1, EVI2A, CLIC4, SSB, ABL1, CACNA1E, NXF1, NR3C2, TRAF5, FGL2, ZNF101,
PON2, SNRNP40, PFDN5, PHF8, CAP1, GABRB2, FBP1, ATP6V0A2, RAB14, PARN, TFAM, PUM3, QRICH1, ST3GAL2, AKAP1, MYO1D, ROBO1, ISLR, SKIC3, GNMT, NKX3-2, CREBL2, RGS13, HOXB2, RBM6

Study: GSE19761
Link: http://www.ncbi.nlm.nih.gov/geo/query/acc.cgi?acc=GSE19761
